Organism: Homo sapiens
Source: Harmonizome dataset LINCS L1000 CMAP Chemical Perturbation Consensus Signatures
Set type: small molecule perturbation
Association: gene-small molecule associations by differential expression of gene following small molecule perturbation
Measurement: gene expression by L1000 assay

Increased expression (240):
SERTAD3, CCDC92, ASB6, PRDM16, SMAD7, FGF17, PJA1, APOA2, ACVR1, NFKBIA, ZPR1, PEX5, MAD1L1, RRAS, SCCPDH, BMP2, TBX2, STK25, TTLL1, ASAP2, SIX1, TNNI1, ARPC4, KLF12, ARHGEF5,
KAZALD1, LCN1, GOT1, SCNN1D, STK16, DNASE1L1, SULT1C2, RELB, CBLB, CUEDC2, CALHM2, LYPD3, PTGES, BMP5, LMX1B, TNP1, MYL11, MYF6, HRC, KRT75, SEM1, TMEM127, CTNS, COPS8, KRT16,
PRSS53, LMAN2L, HHIPL2, UTS2, ELMO3, KCNJ12, IL24, ENDOG, WDR70, TNNT3, UGCG, SYNPO2L, TRMT1, EDNRA, ULK4, HSF2, PPP4C, GBX2, H2BC14, ULBP1, RPP30, ZNF365, CD79B, NNMT, GEMIN7,
ATP2A1, GABRG3, SLC16A6, SSUH2, FKBP1B, MUC5B, RFXANK, SIM1, GPR37L1, PFKM, RNF126P1, DCPS, RCAN2, ABAT, USP20, GOLIM4, SPANXD, RPH3A, RAB8A, PSTPIP1, DCAKD, AGMAT, BIN1, TRPC3, S100P,
DACT1, HS1BP3, ASB13, TFPI, FRZB, CAVIN3, NSMF, MSX1, SERGEF, SLC25A15, P3H1, CDKN2B, SOX9, INO80B, ICAM2, ASXL1, TNFRSF14, FBXO40, BRMS1, CXCR4, DLX6, H2AC13, CISH, SPATS2L, MXRA7,
PDE1A, ACADL, PARN, RHOB, SLC9D1, GPC3, GNA15, NCOA2, UBE2M, ERCC2, GLB1L, RETREG2, BTG2-DT, FBXO2, PDGFA, MAPRE3, TINAGL1, CD226, GTF2IRD1, CACNA1S, HOXC8, FNDC11, SH2D3C, PRRG1, MYH2,
NFATC1, CRLF1, ZMAT4, UBXN1, APOA1, GP2, SMARCAL1, WDR1, MAFF, NFKBIE, PPP1R15A, PAOX, NDUFA10, DHRS12, DCAF17, SMURF1, NEU2, ACTC1, SCGN, AHR, PUS1, TMLHE, FBRS, MUL1, PPP6R2,
FUZ, ZNF787, TRPV2, SPOUT1, FIBP, PHC2, F7, GSN, ATP7B, RPL36AL, STK24, ZNF428, CHML, CYBA, BPIFA1, HCRT, MAL, GNB1, FOS, TNNC2, PAPPA2, HTRA2, YIF1A, SLC12A4, SIX2,
PVR, NPM3, KCNH4, KLHL41, MYH6, TBC1D22B, ZDHHC24, DBN1, ST6GALNAC2, MYOD1, BAG1, GZMM, SLCO2A1, SDC4, TFPT, ADCY9, PGF, MAP7D3, HCN2, POLR3D, APAF1, TMEM131L, NEUROD4, HMCES, UROS,
ID1, CCNB1IP1, FTL, TPM3, DOCK5, CCDC106, NUDT3, KCNC2, ARPC1A, PCDHB11, MGP, CLEC3B, CHRNE, FAM110B, MEGF9

Decreased expression (274):
PHKB, VAV3, ANGEL1, CLPX, RAD54B, SLC13A3, CADPS2, RPL30, DMXL2, PATJ, ALDH9A1, BUB1B, MYO5C, PTPRO, LIMK2, PEX11A, ENGASE, DENND4C, TMEM147-AS1, RAD21, IFFO1, SMC4, GSPT2, EFCAB14, MYO9A,
SNRPA1, BCHE, PIAS1, TAS2R1, AK4, OR3A3, OR10J1, TEX2, PLIN1, GBE1, USP29, RPL39, MACIR, AQP2, FAM153A, CHTOP, FBXO9, FAM20B, SRSF11, DPEP1, RPUSD2, DENND2D, FANCI, MTCL2, SLC30A3,
SYNE2, CYP21A2, SEC62, POLR2J4, MEIS2, RPS15, NCAPG2, MSRA, MCM3, NASP, PAN2, PRRC2C, UNG, KRIT1, USP33, DOCK4, WDR26, MMP16, GPSM2, DBT, OTUD4, YTHDC2, NTNG1, STX16, RAB11FIP2,
RPS24, CYP4B1, RHPN1-AS1, PTPN13, ZNF204P, HOXD11, CYP27B1, MORF4L1, KRT32, SEC24D, ZFR, DHX9, DDX46, PKP2, BTN2A2, KIAA0753, LTN1, NSUN5P1, RPL39L, SLCO5A1, BCLAF1, UQCRB, UMOD, RDH5, PPP1R9A,
MYD88, UBE3C, FRYL, SUZ12, LRRC37A3, ZKSCAN3, CSAD, SEC61G, IGSF9B, FAM131B, PTDSS1, PLA2G1B, CXADR, TUG1, DPP8, BANP, ZNF281, RHOT1, SLC35E2B, DHDDS, RPL17, MTARC2, MOB1A, MAPK1IP1L, YBX1,
CEP350, HELLS, GLS2, ASIC3, TNS1, CRYGB, TNXB, MAB21L4, DMXL1, PCDHGB5, SQOR, PHEX, THOC2, ODAD2, WASF3, CDC5L, VGF, ZER1, DEK, SF3A1, DPP6, APOL5, TJP1, ERGIC2, IMMT,
PLAGL1, NOS1AP, INE1, EEF1AKMT3, TTI1, GPC5, MEPE, IKZF2, NETO2, SHCBP1, PLA2G12A, PHIP, USO1, SEC23B, HNRNPH1, GPR132, PLS1, GABBR1, SNX27, NEK2, CCDC177, DLK2, CSDE1, TMEM134, YIF1B,
CNTN1, GRIN2B, KNTC1, KIF13A, SLC7A7, IMPDH1, ZNF573, BRME1, AOC3, CRYBB2P1, DDX3X, PLXNB3, PRC1, NEMF, RBM5, TRIM52, DCPH1, NEK7, GGH, USP53, AGGF1, GRAMD1B, VSNL1, CKAP5, HILPDA,
STIMATE, GOSR1, PDHA1, CAV1, SMC2, PEX12, CPM, VPS39, SYPL1, HK3, PAIP2B, ACSL6, DSTYK, MTMR9, CHIT1, ORC1, TRIM14, KCNN2, NPHP4, DICER1, TCP1, DHFR, GPRIN2, RYR2, LONP2,
PCMTD2, NANOG, EHHADH, ZNF654, HOOK1, VPS4B, MYH4, ZZZ3, SNX10, PAPOLA, STXBP3, ISOC1, SLC16A10, GGA2, MAFG, GPHN, ACACB, VPS13C, BAZ1A, MICAL3, RAB15, MAN1A2, FUBP1, OLIG2, MBTPS2,
PCDHA9, LRRC36, TPR, WASHC4, VPS54, ENPP2, KIRREL1, BRD7, ARHGAP33, KPNA1, MLXIP, PLCL2, CYP17A1, SREBF1, ETV1, SEC14L1P1, CYP39A1, MC4R, UBR2, GREM1, CEBPD, VENTX, PSMD7, MLH1

Gene set: BRD-K40276277
